Organism: Homo sapiens
Source: Harmonizome dataset LINCS L1000 CMAP Chemical Perturbation Consensus Signatures
Set type: small molecule perturbation
Association: gene-small molecule associations by differential expression of gene following small molecule perturbation
Measurement: gene expression by L1000 assay

Increased expression (4):
EIF3H, COQ8A, TBC1D31, LRCH1

Decreased expression (1):
- TSPAN4 (tetraspanin 4)

Set: meglumine
